Organism: Homo sapiens
Source: Harmonizome dataset Tahoe Therapeutics Tahoe 100M Perturbation Atlas
Set type: drug perturbation
Association: gene-drug perturbation associations by differential expression of gene following drug perturbation
Measurement: gene expression by RNA-seq

Increased expression (100):
TM4SF1 WWTR1 BCAR3 TXNRD1 ITGB1 MT2A CAPRIN2 ERRFI1 PTPN12 KMT2E ANGPTL4 TMEM41B MT1X SLC4A7 RAI1 GPAT3 PRRC2C SLC20A1 RTN4 MACF1 PTP4A2 NAMPT BIRC3 VEGFA CAPN2
SERPINA3 SMURF1 HLA-B EZR DNTTIP1 CD44 SPRY4 KLF6 EEF2 TPT1 UBAP2L SQSTM1 EREG EIF3A AMPD3 ASAP1 SYNCRIP HSPA8 EEF1A1 RPS3 RTTN HPCAL1 SERPINB9 TFPI VCL
USP9X MATR3 PLEKHA4 SPRED2 DENND5A ACTG1 HIVEP3 TNFRSF10B PARP4 CCNL1 PRRC2B TNFRSF6B GPRC5A RAB7A ADAM17 EMP1 F2R PMEPA1 SMURF2 WDR43 NPAS2 DDX5 ZBTB38 IGF2BP2 BMERB1
JMJD1C B4GALT5 AREG MT1E GCLM LUC7L3 SERPINB1 ZFP36L1 STAT1 CACNG8 YBX3 SYAP1 IGF2BP3 BHLHE40 RACK1 FOSL1 PHC2 SPAG9 SERPINE1 TRA2B RNF168 ILF3 WARS1 FUS RPS18

Decreased expression (100):
- GBE1 (1,4-alpha-glucan branching enzyme 1)
- TP63 (tumor protein p63)
- DST (dystonin)
- CADM2 (cell adhesion molecule 2)
- EFNA5 (ephrin A5)
- SEMA3C (semaphorin 3C)
- EPHA4 (EPH receptor A4)
- CFAP299 (cilia and flagella associated protein 299)
- DLG1 (discs large MAGUK scaffold protein 1)
- TNS3 (tensin 3)
- IMMP2L (inner mitochondrial membrane peptidase subunit 2)
- EXOC4 (exocyst complex component 4)
- SRGAP1 (SLIT-ROBO Rho GTPase activating protein 1)
- EHBP1 (EH domain binding protein 1)
- SEMA3A (semaphorin 3A)
- CSMD3 (CUB and Sushi multiple domains 3)
- IL1RAPL1 (interleukin 1 receptor accessory protein like 1)
- POTEF (POTE ankyrin domain family member F)
- HSP90B1 (heat shock protein 90 beta family member 1)
- PIAS2 (protein inhibitor of activated STAT 2)
- LPP (LIM domain containing preferred translocation partner in lipoma)
- HDAC9 (histone deacetylase 9)
- FNDC3B (fibronectin type III domain containing 3B)
- MBNL2 (muscleblind like splicing regulator 2)
- DPYD (dihydropyrimidine dehydrogenase)
- NFAT5 (nuclear factor of activated T cells 5)
- KCNMA1 (potassium calcium-activated channel subfamily M alpha 1)
- EGFR (epidermal growth factor receptor)
- MYOF (myoferlin)
- PSD3 (pleckstrin and Sec7 domain containing 3)
- GAPDH (glyceraldehyde-3-phosphate dehydrogenase)
- VIM (vimentin)
- AGAP1 (ArfGAP with GTPase domain, ankyrin repeat and PH domain 1)
- PRELID2 (PRELI domain containing 2)
- CANX (calnexin)
- PTMA (prothymosin alpha)
- ZDHHC14 (zDHHC palmitoyltransferase 14)
- TTC3 (tetratricopeptide repeat domain 3)
- KDM4C (lysine demethylase 4C)
- PTK2 (protein tyrosine kinase 2)
- SLC39A10 (solute carrier family 39 member 10)
- TMSB10 (thymosin beta 10)
- TSC22D1 (TSC22 domain family member 1)
- DDX60L (DExD/H-box 60 like)
- ZCCHC7 (zinc finger CCHC-type containing 7)
- DENND1A (DENN domain containing 1A)
- SMCHD1 (structural maintenance of chromosomes flexible hinge domain containing 1)
- FNIP1 (folliculin interacting protein 1)
- TANC2 (tetratricopeptide repeat, ankyrin repeat and coiled-coil containing 2)
- AHNAK (AHNAK nucleoprotein)
- DOCK11 (dedicator of cytokinesis 11)
- P4HA1 (prolyl 4-hydroxylase subunit alpha 1)
- TRIO (trio Rho guanine nucleotide exchange factor)
- HDLBP (high density lipoprotein binding protein)
- MBD5 (methyl-CpG binding domain protein 5)
- GNPDA1 (glucosamine-6-phosphate deaminase 1)
- ANKIB1 (ankyrin repeat and IBR domain containing 1)
- P4HB (prolyl 4-hydroxylase subunit beta)
- LYST (lysosomal trafficking regulator)
- SUPT3H (SPT3 homolog, SAGA and STAGA complex component)
- SLCO1B3 (solute carrier organic anion transporter family member 1B3)
- TAS2R14 (taste 2 receptor member 14)
- HERC4 (HECT and RLD domain containing E3 ubiquitin protein ligase 4)
- COL5A2 (collagen type V alpha 2 chain)
- CUX1 (cut like homeobox 1)
- SCD (stearoyl-CoA desaturase)
- INPP4B (inositol polyphosphate-4-phosphatase type II B)
- SBF2 (SET binding factor 2)
- ESYT2 (extended synaptotagmin 2)
- SMG1 (SMG1 nonsense mediated mRNA decay associated PI3K related kinase)
- ZNF292 (zinc finger protein 292)
- ARHGAP12 (Rho GTPase activating protein 12)
- APP (amyloid beta precursor protein)
- LRPPRC (leucine rich pentatricopeptide repeat containing)
- AEBP2 (AE binding protein 2)
- LOC112694756 (uncharaterized LOC112694756)
- EPB41 (erythrocyte membrane protein band 4.1)
- OGDH (oxoglutarate dehydrogenase)
- MYCBP2 (MYC binding protein 2)
- HNRNPC (heterogeneous nuclear ribonucleoprotein C)
- MYO9A (myosin IXA)
- ZSWIM6 (zinc finger SWIM-type containing 6)
- WDR59 (WD repeat domain 59)
- WDR27 (WD repeat domain 27)
- AKAP9 (A-kinase anchoring protein 9)
- SOD2 (superoxide dismutase 2)
- ADGRL3 (adhesion G protein-coupled receptor L3)
- TTC28 (tetratricopeptide repeat domain 28)
- FOXN3 (forkhead box N3)
- LMAN1 (lectin, mannose binding 1)
- SLC25A36 (solute carrier family 25 member 36)
- HSPG2 (heparan sulfate proteoglycan 2)
- ZMYND8 (zinc finger MYND-type containing 8)
- RNF213 (ring finger protein 213)
- GOLGB1 (golgin B1)
- MTCL1 (microtubule crosslinking factor 1)
- PIK3C2A (phosphatidylinositol-4-phosphate 3-kinase catalytic subunit type 2 alpha)
- TXNIP (thioredoxin interacting protein)
- SP100 (SP100 nuclear body protein)
- N4BP2L2 (NEDD4 binding protein 2 like 2)

Set: Adenosine_MIA PaCa-2
Adenosine perturbation in MIA PaCa-2 cell line (Tahoe Therapeutics)
